LJP006 MDAMB231 3H-CGP-60474-0.37
Homo sapiens, Enrichr library LINCS L1000 Chem Pert

Set type: genes differentially expressed after treatment with a drug or compound
Resource: https://clue.io/

Up-regulated or higher (68):
ACTA2 ACTG2 ADA2 ADGRL2 AGL AGR2 AGTR1 AKR1B1 AKR1C1 AKR1C2 ALCAM ANK3 ARB2A CAV1 CAV2 CD59 CDH1 CDH2 CDH6 COL1A2 COL3A1 COL6A3 COXFA4L2 CXCL5 FABP4
GAS6 GPX3 HIP1 HLA-DPA1 HLA-DPB1 HLA-DQA1 HLA-DQB1 HLA-DRB1 HOXC10 HOXC6 HPGD ID4 IGKC IGL ITM2A ITM2C KCNMA1 LANCL1 LIMA1 LPL MARCKS ME1 MXRA7 MYLK MYO1B
NREP NRP1 PDGFRA PLAT PLVAP POSTN PTGES QPRT SERPINE2 TCF4 TFPI TIMP3 TMEM47 TPM1 TPM2 TSPAN13 TTC3 VASP

Down-regulated or lower (105):
- ADM (adrenomedullin)
- ADO (2-aminoethanethiol dioxygenase)
- ADRB2 (adrenoceptor beta 2)
- ARL4C (ARF like GTPase 4C)
- ATF3 (activating transcription factor 3)
- BAG3 (BAG cochaperone 3)
- BAMBI (BMP and activin membrane bound inhibitor)
- BCL10 (BCL10 immune signaling adaptor)
- BMP4 (bone morphogenetic protein 4)
- BTG1 (BTG anti-proliferation factor 1)
- CCNB2 (cyclin B2)
- CDC25A (cell division cycle 25A)
- CDK17 (cyclin dependent kinase 17)
- CDK5R1 (cyclin dependent kinase 5 regulatory subunit 1)
- CDKN1B (cyclin dependent kinase inhibitor 1B)
- CDKN2AIP (CDKN2A interacting protein)
- CEBPB (CCAAT enhancer binding protein beta)
- CELF2 (CUGBP Elav-like family member 2)
- CXCL8 (C-X-C motif chemokine ligand 8)
- DDIT4 (DNA damage inducible transcript 4)
- DNAJB1 (DnaJ heat shock protein family (Hsp40) member B1)
- DUSP4 (dual specificity phosphatase 4)
- DUSP5 (dual specificity phosphatase 5)
- DUSP6 (dual specificity phosphatase 6)
- EIF4A1 (eukaryotic translation initiation factor 4A1)
- EIF5 (eukaryotic translation initiation factor 5)
- ETS2 (ETS proto-oncogene 2, transcription factor)
- F3 (coagulation factor III, tissue factor)
- FASTKD5 (FASTK mitochondrial RNA regulator 5)
- FBXL14 (F-box and leucine rich repeat protein 14)
- FN1 (fibronectin 1)
- FOSL1 (FOS like 1, AP-1 transcription factor subunit)
- FOXO1 (forkhead box O1)
- GADD45A (growth arrest and DNA damage inducible alpha)
- GADD45B (growth arrest and DNA damage inducible beta)
- GDF15 (growth differentiation factor 15)
- GLUL (glutamate-ammonia ligase)
- GSPT2 (G1 to S phase transition 2)
- HES1 (hes family bHLH transcription factor 1)
- HEXIM1 (HEXIM P-TEFb complex subunit 1)
- HILPDA (hypoxia inducible lipid droplet associated)
- IER2 (immediate early response 2)
- IER3 (immediate early response 3)
- IER5 (immediate early response 5)
- INSIG1 (insulin induced gene 1)
- JMJD6 (jumonji domain containing 6, arginine demethylase and lysine hydroxylase)
- JUN (Jun proto-oncogene, AP-1 transcription factor subunit)
- JUNB (JunB proto-oncogene, AP-1 transcription factor subunit)
- JUND (JunD proto-oncogene, AP-1 transcription factor subunit)
- KDM3A (lysine demethylase 3A)
- KLF10 (KLF transcription factor 10)
- KLF6 (KLF transcription factor 6)
- LRIG1 (leucine rich repeats and immunoglobulin like domains 1)
- MAFB (MAF bZIP transcription factor B)
- MAFF (MAF bZIP transcription factor F)
- MCL1 (MCL1 apoptosis regulator, BCL2 family member)
- MID1IP1 (MID1 interacting protein 1)
- MT1X (metallothionein 1X)
- MTF2 (metal response element binding transcription factor 2)
- MYC (MYC proto-oncogene, bHLH transcription factor)
- NFIL3 (nuclear factor, interleukin 3 regulated)
- NFKBIA (NFKB inhibitor alpha)
- NKX3-1 (NK3 homeobox 1)
- NRIP1 (nuclear receptor interacting protein 1)
- NRN1 (neuritin 1)
- NUP62 (nucleoporin 62)
- NXN (nucleoredoxin)
- NXT1 (nuclear transport factor 2 like export factor 1)
- PFKFB3 (6-phosphofructo-2-kinase/fructose-2,6-biphosphatase 3)
- PHLDA1 (pleckstrin homology like domain family A member 1)
- PHLDA2 (pleckstrin homology like domain family A member 2)
- POLR1C (RNA polymerase I and III subunit C)
- PPP1R15A (protein phosphatase 1 regulatory subunit 15A)
- PTGER4 (prostaglandin E receptor 4)
- RAP2B (RAP2B, member of RAS oncogene family)
- RBM15 (RNA binding motif protein 15)
- RHOB (ras homolog family member B)
- RLF (RLF zinc finger)
- RPP38 (ribonuclease P/MRP subunit p38)
- S100A8 (S100 calcium binding protein A8)
- SAMSN1 (SAM domain, SH3 domain and nuclear localization signals 1)
- SERTAD2 (SERTA domain containing 2)
- SGK1 (serum/glucocorticoid regulated kinase 1)
- SLC20A1 (solute carrier family 20 member 1)
- SLC2A3 (solute carrier family 2 member 3)
- SLC30A1 (solute carrier family 30 member 1)
- SMAD3 (SMAD family member 3)
- SOCS1 (suppressor of cytokine signaling 1)
- SPP1 (secreted phosphoprotein 1)
- SPRY2 (sprouty RTK signaling antagonist 2)
- SUV39H1 (SUV39H1 histone lysine methyltransferase)
- TACSTD2 (tumor associated calcium signal transducer 2)
- TGIF1 (TGFB induced factor homeobox 1)
- TICAM1 (TIR domain containing adaptor molecule 1)
- TIPARP (TCDD inducible poly(ADP-ribose) polymerase)
- TNFAIP3 (TNF alpha induced protein 3)
- UTP3 (UTP3 small subunit processome component)
- WEE1 (WEE1 G2 checkpoint kinase)
- YRDC (yrdC N6-threonylcarbamoyltransferase domain containing)
- YTHDF1 (YTH N6-methyladenosine RNA binding protein F1)
- ZBTB18 (zinc finger and BTB domain containing 18)
- ZCCHC2 (zinc finger CCHC-type containing 2)
- ZFP36L1 (ZFP36 like 1 zinc finger CCCH-type)
- ZFP36L2 (ZFP36 like 2 zinc finger CCCH-type)
- ZNF267 (zinc finger protein 267)
